# calycanthine-2764

Organism: Homo sapiens
Source: Harmonizome dataset CMAP Signatures of Differentially Expressed Genes for Small Molecules
Set type: small molecule perturbation
Association: gene-small molecule associations by differential expression of gene following small molecule perturbation
Measurement: gene expression by microarray

Increased expression (98):
ACSL4, ACVR1B, ADGRL1, ANK1, AP1S2, ARHGEF1, ARTN, ARVCF, ASPH, ATP10A, ATP9A, C1orf21, CACNG1, CDON, CEP112, CLSPN, CRAT, CSNK1E, CUZD1, CYP2C8, DGCR8, DSC2, EGFR, EPM2A, ETV7,
FRMD4A, FSCN1, GAD2, GPR35, GSTT4, HAP1, HOMER3, HTR4, INO80D, INPP4A, IRF4, ITGB3, KAT6A, KBTBD11, KIAA0319L, LAMP1, LCOR, LTBP4, MAN1C1, MAP1A, MARK4, MAST2, MED16, MST1, MTAP,
MYO7A, MYOM2, NDRG2, NEAT1, NEURL1, NF1, NPAS2, OR2B6, OR2H2, PADI1, PCDHB13, PDE12, PKNOX2, PODNL1, POU4F1, PPFIA3, PRDM2, PRKCE, RAB6B, RAD54L2, RER1, RFPL1S, RGS3, RPS4Y1, SFTPB,
SLC30A5, SLC35E2A, SLCO1C1, SSX3, ST3GAL5, SUPT7L, SYNJ1, SYNJ2, TAP2, TBX19, TEX15, TH, THY1, TM4SF1, TNFRSF25, TUBA4B, USB1, VEGFB, WBP4, WDR1, XAF1, ZDHHC14, ZNF3

Decreased expression (100):
ABHD18, ACTL8, ALG12, ALPK1, ALS2CL, AMT, ANKFY1, ANXA2P3, ARB2A, ARID4A, ATP8B1, CBX7, CEACAM4, CHAC1, CHPF, CHRM3, CHST10, COQ6, CPSF7, CPTP, CXADR, DNALI1, EFNA3, EPHA2, EPHX2,
ERCC4, ERN2, EVPL, FBXL6, FBXW12, FGL1, GALNT14, GNG4, GNG7, GPR153, GPX2, HOXC5, HP1BP3, HYI, IFT81, INKA2, KCTD7, KDM7A, KIF15, KLF7, KPNA5, LINC03124, LRRC8E, MBOAT2, MCOLN3,
METTL25B, MXD3, NALF2, NKAIN1, NOL12, NRGN, NUDT18, PAQR6, PCDHB8, PCOTH, PEX26, PGCKA1, PIK3C2B, PLCB3, PLEKHA6, POLR1F, POMT2, PYGB, RALGPS2, RIN1, RLN1, RNF170, RUNDC3B, SAYSD1, SCN1B,
SENP7, SHARPIN, SLC12A9, SLC25A23, SLC9A1, STX1A, SUPT5H, TAF4B, TBC1D17, TBC1D19, TCP10L3, TET3, TMEM132A, TMUB2, TPCN1, TRPC4AP, TRPM4, TSPYL2, VGF, WLS, ZNF212, ZNF286A, ZNF428, ZNF652, ZNF696
